# GSE210895 1 V 0 CISPLATIN MOUSE

Organism: Mus musculus
Source: Enrichr library RummaGEO DrugPerturbations 2025
Set type: genes differentially expressed after treatment with a drug or compound
Resource: https://rummageo.com/

Up-regulated or higher (7):
- Aldh1b1 (aldehyde dehydrogenase 1 family, member B1)
- Cebpa (CCAAT/enhancer binding protein alpha)
- Gpatch3 (G patch domain containing 3)
- Gpx3 (glutathione peroxidase 3)
- Ip6k3 (inositol hexaphosphate kinase 3)
- Osbpl1a (oxysterol binding protein-like 1A)
- Rangrf (RAN guanine nucleotide release factor)

Study: GSE210895
